Organism: Homo sapiens
Source: CM4AI KOLF21J CRISPRi Gene Perturbation Atlas, Harmonizome

Up-regulated genes (486):
AAAS, ABCB6, ABCF3, ACADS, ACBD4, ACKR4, ACP3, ACP6, ACP7, ACSL1, ADAM15, ADAT2, AGBL5, AGPAT3, AHRR, AIM2, AK1, AMN1, AMT, ANGEL1, ANKRD13C, ANKRD17, ANXA6, APBB1, APOBEC3B,
APOBEC3C, APOBEC3D, ARID1A, ARSG, ARSH, ARV1, ASB2, ASPSCR1, ATP6AP1, ATP6V1C2, B3GAT2, B3GNT5, BACE1, BACE2, BAK1, BAP1, BAZ1A, BDH1, BEND7, BLACAT1, BOLA2B, BPNT1, BUD13, C10orf143, C16orf86,
C17orf67, C19orf44, C1GALT1C1, C1orf56, C1QTNF9, C6orf52, C8orf76, C8orf82, CACNG2, CAPN15, CCDC102A, CCDC144A, CCDC167, CCDC191, CCDC192, CCDC28B, CCDC40, CCDC74B, CCDC85A, CDK9, CDKAL1, CDKL2, CEP126, CEP63, CHKB,
CHST6, CIC, CIMAP3, CLDN15, CLK1, CLPTM1, CLSPN, CNGA1, CNNM4, COL8A1, COL9A3, COMMD8, CORO7, CPNE2, CTHRC1, CTNNBL1, CTSA, CUL9, CXCL17, CYP26A1, CYTH2, DBNL, DCAF15, DCLRE1A, DDX25,
DDX56, DEPDC1B, DGKA, DLGAP3, DLGAP5, DMAP1, DNAI3, DNAI4, DNAJC18, DNAJC5, DNM1L, DOLPP1, DOT1L, DPPA2, DRC4, DSEL, DUSP7, DYRK1B, ECI2, ECSCR, EDA, EDEM2, EFCAB10, EFS, EIF3C,
EIF6, ELF4, ELOF1, ELOVL4, EME1, EMID1, ERCC1, ERCC6, ERN2, ETHE1, EVC2, EXOC4, FAM133A, FAM178B, FAM240A, FAM78B, FANCB, FASTKD3, FBXL13, FBXO30, FGF19, FGF22, FIRRM, FKBP11, FKTN,
FLT4, FLYWCH1, FOSL1, FURIN, FUT1, FUT4, FUZ, GAL3ST1, GAS2, GATB, GCLM, GDPD3, GIPR, GLIPR1L1, GLRX2, GLTP, GMEB2, GORAB, GORASP1, GPR135, GSS, H2BC7, HASPIN, HDLBP, HLA-C,
HOMER2, HOOK1, HSD11B2, HSD17B6, HSPA13, HSPA14, HSPB1, IAPP, ICA1L, ID4, IDE, IDH3G, IFIT5, IGDCC4, IL27RA, INHBC, INO80C, INTS15, IPCEF1, IQANK1, IRF2BP1, IRGQ, JAK1, JAM3, KCNC1,
KCNH7, KCNN1, KCNS1, KCTD17, KHNYN, KIF26B, KIFC2, KLC3, KLC4, KLF8, KLHL20, KLRB1, KNDC1, LAMB2, LAT2, LAYN, LDB1, LDHAL6A, LDLRAD4, LETMD1, LHFPL4, LPGAT1, LRP1, LRP10, LRRC1,
LRRC14, LRRC2, LRRC45, LRRC9, LYPD1, LYSET, MACIR, MAF, MALT1, MAN1A2, MANEAL, MAP2K2, MAP2K7, MAP3K11, MAP3K15, MAP7D1, MAPDA, MAPK13, MAST3, MBOAT7, MCOLN3, MDFI, MED9, MEGF6, MESP1,
METTL22, METTL25, MFSD6L, MIEF2, MLIP, MMP9, MROH7, MRPL10, MRPL17, MRPL24, MS4A7, MTMR8, MUC4, MYO1C, NAB2, NANS, NAPB, NBPF14, NCKAP1, NDST2, NEGR1, NEK5, NELFE, NES, NFIC,
NHEJ1, NHERF2, NHERF4, NISCH, NIT1, NOP9, NPIPA2, NPY5R, NR1H2, NR5A1, NSDHL, NUDT6, NUP155, ODAD3, OMD, OSBP, P4HA3, PARM1, PARS2, PBDC1, PBXIP1, PCIF1, PFKL, PGF, PHKA2,
PHKG2, PIGO, PIP4K2B, PKDCC, PKN1, PLCB3, PLCXD2, PLD2, PLEKHN1, PLEKHO2, PLXNB2, PM20D2, PNCK, PNPLA2, POLDIP2, POLM, POLR1E, POMZP3, POPDC3, PPM1A, PPP1R15A, PPP1R3D, PRDM10, PRDM15, PRKCH,
PRMT6, PRRX2, PTCH2, PTER, PTPN18, PZP, QTGAL, R3HCC1, RAB27A, RAB29, RAB39A, RAB43, RABGGTB, RANGAP1, RBCK1, RBFOX3, RBMXL1, RBSN, RCOR2, RCOR3, REXO1, RGS5, RIPK2, RIPOR1, RNF14,
RNF19B, RNF26, RPL3, RRAGC, RRP7A, RUSF1, SACK1F, SCRIB, SCUBE1, SCYL3, SDF4, SEMA6A, SETMAR, SH2B2, SHLD1, SIRPA, SLC12A4, SLC16A9, SLC25A27, SLC27A1, SLC29A3, SLC35D1, SLC35F2, SLC37A1, SLC41A2,
SLC44A3, SLC52A2, SLC6A9, SLC7A6, SLCO4A1, SLK, SNX30, SP6, SPATA20, SPC24, SPSB1, SRCAP, SRD5A1, ST6GALNAC4, STEEP1, STIL, STK11IP, STK32B, STOX2, STPG1, STRBP, SUMF1, SYNE4, SYT7, TADA2A,
TAFA4, TBC1D15, TCP11L1, TEAD2, TEF, TESC, TEX22, TFAP4, TIGD1, TIPE1, TJAP1, TLL2, TM2D3, TMC6, TMEM107, TMEM115, TMEM200A, TMEM41A, TMEM86A, TNFRSF10D, TNFRSF11A, TNIP1, TNK2, TOM1, TPCN2,
TRIM4, TRIM52, TROAP, TRPM4, TRPM8, TSPAN12, TTLL7, TULP1, TXNDC9, TYMS, UBE2L6, UHRF1, UMPS, UNC119B, USF1, USP40, UTF1, VIPR2, VPS26B, VSTM2A, VWA5A, WBP1, WDR54, WDR5B, XDH,
XRCC3, XYLT2, YDJC, ZBTB11, ZBTB14, ZBTB17, ZBTB18, ZBTB46, ZDHHC12, ZDHHC21, ZDHHC8, ZHX3, ZNF18, ZNF189, ZNF260, ZNF317, ZNF354B, ZNF419, ZNF480, ZNF518B, ZNF541, ZNF550, ZNF568, ZNF605, ZNF614,
ZNF623, ZNF625, ZNF660, ZNF746, ZNF77, ZNF782, ZNF792, ZNF8, ZNF829, ZSWIM3, ZSWIM8

Silenced gene: PSMB6
